Gene set: CPC015 MCF7 6H-mdl 29951-10.0
Species: Homo sapiens
Database: Enrichr library LINCS L1000 Chem Pert
Set type: genes differentially expressed after treatment with a drug or compound
Resource: https://clue.io/

Up-regulated or higher (17):
AAGAB, CCND2, CD7, CEP104, CPNE3, CPNE6, DBP, DUSP3, GLRX, GNRHR, PPP1R14B, PPP1R7, PSMA7, XK, ZWINT, ZXDB, ZXDC

Down-regulated or lower (16):
ACTL7A, ADA, AP1M2, APEH, ARL2BP, ATXN3, BEX4, CCDC92, CEP68, CLU, ENSA, GAPVD1, HTR5A, ITSN1, MIA2, PREPL
